Organism: Homo sapiens
Source: BioGRID ORCS
Library: Modified Calabrese Library (414 interferon-stimulated genes) (Danziger, 2021) (CRISPRa, activation, dCas9-SunTag-P2A-HygR)
Format: Pool, positive and negative selection
Genes scored: 414
Analysis: MAGeCK-MLE
Hit criterion: Score.1 (Beta Score) < 0.0 AND Score.2 (p-Value) < 0.0055 OR Score.1 (Beta Score) > 0.0 AND Score.2 (p-Value) < 0.0055
Study: Danziger O (2022), PMID 35421191

Hits (23):
- APOBEC3A (apolipoprotein B mRNA editing enzyme catalytic subunit 3A): Beta Score -1.21
- CDKN1A (cyclin dependent kinase inhibitor 1A): Beta Score -1.01
- TNFRSF10A (TNF receptor superfamily member 10a): Beta Score -1.01
- ZNFX1 (zinc finger NFX1-type containing 1): Beta Score -0.801
- RET (ret proto-oncogene): Beta Score -0.742
- HELZ2 (helicase with zinc finger 2): Beta Score -0.618
- PXK (PX domain containing serine/threonine kinase like): Beta Score -0.492
- HSH2D (hematopoietic SH2 domain containing): Beta Score -0.479
- SLC25A28 (solute carrier family 25 member 28): Beta Score -0.461
- UBE2L6 (ubiquitin conjugating enzyme E2 L6): Beta Score -0.455
- JAK2 (Janus kinase 2): Beta Score -0.445
- GALNT2 (polypeptide N-acetylgalactosaminyltransferase 2): Beta Score -0.43
- OAS1 (2'-5'-oligoadenylate synthetase 1): Beta Score -0.412
- C1QL1 (complement C1q like 1): Beta Score -0.405
- SAMD9 (sterile alpha motif domain containing 9): Beta Score -0.404
- TRIM25 (tripartite motif containing 25): Beta Score -0.4
- RNF213 (ring finger protein 213): Beta Score -0.379
- ZCCHC2 (zinc finger CCHC-type containing 2): Beta Score -0.377
- SAV1 (salvador family WW domain containing protein 1): Beta Score -0.369
- SOCS2 (suppressor of cytokine signaling 2): Beta Score -0.366
- LAP3 (leucine aminopeptidase 3): Beta Score -0.365
- MT1H (metallothionein 1H): Beta Score -0.361
- TF (transferrin): Beta Score 0.432

Screen: Increased/decreased proliferation in A549-SunTag, Doxycycline 5.0 µg/mL
A doxycline-inducible CRISPRa activation screen focused on 414 interferon-stimulated genes was performed to identify antiproliferative and proproliferative (proapoptotic) genes in wild type A549-SunTag lung cancer cells.
Cells: A549-SunTag (Lung Cancer Cell Line)
Setup: Drug Exposure, 72 Hours, Doxycycline 5.0 µg/mL
Phenotype: cell proliferation
